Cell-essential genes in HEK293-A
Homo sapiens, BioGRID ORCS

Authors screened for genes essential in a WT HEK293A cell line

Cells: HEK293-A (Embryonic Kidney Cell Line)
Setup: Timecourse, 21 Days
Phenotype: cell proliferation
Library: Toronto Knockout version 3 (TKOv3) (CRISPRn, knockout, Cas9)
Format: Pool, negative selection
Genes scored: 18053
Analysis: BAGEL
Study: Feng X (2022), PMID 35559673

Hits (2093):
SF3B3 BUB3 RPS11 GPN3 PSMB7 POLR1B RRM1 DDX46 EIF3A HNRNPK POLR3H RAN CDK1 PSMA5 TRAIP RPL14 SSU72 EIF3F CCT6A POLR2L RPL11 LRR1 NUP93 RPS3 ALDOA
TPT1 KPNB1 RPL12 UTP4 NUP50 RPL8 XPO1 DBR1 RPLP0 INTS11 WDR33 NOB1 RUVBL1 WDR82 PSMA6 NLE1 RPS2 FTSJ3 RACK1 NUDT21 ACTR2 PRPF38A ZNF407 TBCA QRSL1
GPN1 SMU1 PSMB2 TSR1 HSPA9 EIF3E TXNL4A ELL CDC123 GEMIN7 TCP1 CPSF4 PSMD14 POP5 NSMCE3 RAD21 RPSA NOP16 VARS2 CCT3 SF3A3 DHX9 DYNC1I2 RCL1 WDR1
EIF3D PRMT1 DHDDS TONSL MRPL53 INTS9 NOL6 LSM2 ATP6V0C SS18L2 PCBP1 EIF2S1 CDK7 SF3B1 NAA50 WDR74 RARS2 RBM17 PES1 RNMT HSPA5 GRPEL1 WEE1 PRPF38B POLR2F
SF3B4 TRAPPC1 POLR3B ABCE1 TLK2 DUT SARS1 NAA38 CCT8 RRP9 TIMM10 MRPS14 RPP21 CENPN PSMC6 RANGAP1 ALG2 SF3A2 SMC3 CCT2 ELOB TUBGCP4 CIAO2B LTO1 POP7
NEDD1 MAD2L2 PSMA3 EIF5B PRPF8 DHX37 PPIL4 PSMD2 PSMD7 NXT1 IMP3 NVL CDC7 WDR77 PSMB4 GEMIN8 CCT4 NXF1 EIF4A1 MRPL28 NUP205 FBL GARS1 ATP6V1B2 RMP24
RPS9 ATP2A2 EXOSC4 PSMA2 PSMG3 DDX51 CENPM DOLK SDE2 PPP4C SUPT6H ISG20L2 PDCD11 RPP25L KAT8 HEATR1 SYMPK NUF2 URB1 GNL3 CDC6 RFC3 NOP58 HINFP SART3
RAD9A TIMM44 CPSF1 PSMA4 PLK1 RPS5 CSTF1 DDX55 SLC7A6OS RPL10A CDC23 UTP6 ETF1 SNRPD1 IPO13 MRPL41 CACTIN ALYREF PSMC5 STRAP PTPMT1 CNOT3 MRPL15 MRPL57 SBDS
SAP18 RPL18A DDX21 EIF3I METTL16 MTOR MPHOSPH10 SUPV3L1 TFB2M NAA25 RPL28 CENPW POLR1A RPL3 CENPC PPP1R12A SEM1 EIF3B CEBPZ EXOSC7 RPL38 LONP1 TEFM CHORDC1 NAA20
EXOSC5 CENATAC NOC4L GUK1 NCAPD2 EFTUD2 IBA57 CSE1L TAF7 OIP5 PCNA UTP15 RPS14 MARS2 PRMT5 SRP19 PSMD4 PDAP1 EIF3G RTCB SAE1 RPL30 ACTR10 HNRNPU NELFA
PARS2 MED18 NUP153 RPL23 POLR2C PSMB5 RBM25 DKC1 SPOUT1 MRPS11 DHPS CCT7 NUP85 SAMM50 TEDC1 GLRX5 MYC CKAP5 THOC3 CDC73 ATP5F1B PRPF3 ATP5F1A NUDC EEF1A1
EIF2S3 CFAP298 TWNK NGDN KTI12 CDIPT HIRA RNGTT NAA10 CDC16 DDX49 GPN2 MTPAP RPL18 DDX11 ANAPC4 SKA2 ZNHIT2 WDR12 RPL36 DAD1 TOP2A DHX15 BANF1 SNRPB
MIS18BP1 DDX10 NELFB COPS6 CFL1 MCM5 POLRMT TSEN54 TPX2 RAE1 CDCA5 EIF1AX EIF2B1 PTPA SRP14 PRIM1 TIMM13 RPS19BP1 NRF1 EIF2B5 RIC8A SNUPN CHCHD4 RRS1 MRPL33
CDCA8 PWP2 NUP214 FARSA POLE2 VPS29 ROMO1 EIF4A3 TRAPPC4 OGT EEF2 THOC7 MTG2 ELP5 RAD17 DDX59 HAUS4 CTCF GPS1 SNRPD2 RBBP5 NUP88 RPL27A EXOSC8 RPA1
WDR18 MRPS24 MRPL13 NOP56 POLG2 LARS2 YARS1 PHB2 ATP5F1D RBBP4 ADSL RPS19 WDR25 ZNF574 VARS1 PSMD12 CDK9 PSMD11 SRSF11 POLR2D GTPBP4 RPS25 LSM6 MASTL UBE2I
WDR43 CUL1 WDR75 HEMK2 MRPS16 WBP11 TRIM37 TFAM SYS1 TRIT1 RPL31 UTP3 RPL7 TSFM GEMIN5 DHX33 RTEL1 QARS1 POLR1C SRSF1 VPS28 TUBGCP3 SLC35B1 MRPS34 TRMT112
EFL1 IPO7 PSMA7 C1QBP MRPL21 NOP9 LSM7 NUTF2 SUPT16H DSCC1 CIAO1 SLC22A31 STAG2 EXOSC3 SNW1 COPA RAC1 RCC1L MOCS3 CCT5 KPNA2 RFC5 MED11 HUS1 DCTN5
ALG1 GTPBP8 SNU13 PPP1R8 CDC45 CDC5L PSMC1 SMNDC1 NHP2 DDOST KIF23 TUT1 MRPL45 GET1 TARDBP KIF11 TOMM22 NUP133 ERH NCBP2 NSF POLD3 CTDNEP1 POLR2H RABGGTB
NOL9 VCP RPL35 IARS1 PSMC3 RPP30 IGF1R VMP1 MRPL38 CWC22 RPLP2 RRN3 NDC80 CDC20 PPP1CB TARS2 PSMD6 MRPL44 TBCB RAD51D SRBD1 FEN1 POLR2E EXOSC2 CDC37
THAP1 ATP5PO DDX23 PABPN1 PTPN23 HYPK GINS2 TAF12 DDX3X CCNH ELP4 SF1 MRPL34 PRPF19 RPS13 MRM2 MIPEP DDB1 TRMT61A NDOR1 DAP3 PMPCA COPS5 NUP98 PREB
WDR24 DRD5 SMC4 KATNB1 RPF2 NUP43 UTP20 RBM39 UBE2M COX5A ZNF830 AURKAIP1 AQR ORC6 SNRPA1 NDUFA13 ERCC2 THOC2 UTP23 MARS1 KIF18A ILF3 FARS2 RFT1 AARS1
FCGR1A TUBE1 RUVBL2 NIPBL RRP12 MRPS18B TUBB MST1 SPC25 NOP2 EIF4E PSMB1 PFDN2 IMP4 SRSF3 GMPPB GFER TBCE HAUS3 UBA52 NSMCE1 MFAP1 RPN1 POLR3K DIS3
INTS8 DRAP1 CLNS1A LARS1 ATP6V1A NUS1 MTREX RAD51 NCAPH BYSL KARS1 TINF2 ANAPC2 RAD1 ELP6 LUC7L3 KNTC1 ENO1 NARS1 ACTR1A KIF2A GTF3C5 PKMYT1 KIN CHTF8
MED30 NOL11 CSNK2B TBP PLRG1 YKT6 PRPF4 GET3 FARSB ARCN1 POLR2G MED14 MMS22L RIOK2 U2AF1 CIAO3 LCN8 PTCD3 EIF3M KRR1 TUBG1 ACTR3 PAFAH1B1 SUPT5H SNRNP200
AFG2B CDK11A SETD1A CCNK HGS OXA1L MRPS35 TIMELESS CDT1 MCMBP DDX54 ARL2 PHAX RPS8 PAK1IP1 RPP14 DNAAF10 SUPT4H1 HAUS8 COPB2 ARMC7 DDX56 HSPA14 PUF60 XRN2
MEPCE AASDHPPT EIF3J EXOSC6 RPA3 UQCRFS1 MAT2A MRPS12 HDAC3 SHQ1 TAF13 HSD17B10 LIN52 CDC27 ABT1 MNAT1 HYOU1 RHOA LSM3 DR1 DDX27 NUP58 BAP1 TOP3A GTF2A2
RNF168 DPAGT1 NDUFB7 HAUS5 PDRG1 PMPCB CHAF1A COX7C EEF1G WAPL PMF1 NONO TAF10 PSMD1 PELO KDM2A NFS1 ESPL1 AURKB NUFIP1 NDUFB10 FXN RPF1 ATL2 DNLZ
RRP7A RFC2 MCM4 SEC63 DPH5 NUP188 PDCD2 DOHH ELP3 DCTN3 EFNA3 PFN1 MRPL11 NAE1 GTF2H1 RACGAP1 APOLD1 TEX10 SRP9 ZZZ3 CHAF1B COASY TICRR CPSF6 PNPT1
NIP7 ECD RBX1 FAU RCC1 NUP62 MAP2K7 NOL7 FNTB POLR3A RPS18 TOMM40 ZNF207 VAC14 MED26 THOC1 ARPC4 TPI1 URB2 COPE CHEK1 ILF2 YTHDC1 CHERP NOL10
SKA1 NUP155 CDC42 RPLP1 LCN6 UROD AHCY UBE2S COA7 WDHD1 SMG5 TTC27 GINS3 SACM1L RPUSD4 PGK1 DNM1L METTL3 BUD31 CCNA2 RABGGTA CRCP CHCHD1 LYRM4 TUFM
ZFX DMAP1 PPP1R11 AIFM1 WDR5 MRPL12 LSM10 WDR46 ACTR6 PSMD13 POLR1D GCSH TRAPPC11 HSCB PSMC2 BRF1 DCTN2 NPLOC4 SNRNP27 METTL1 CTC1 DYNLRB1 MRPL39 PPP2R1A DDX39B
GTF2B TRMT6 COX5B RPL35A LRPPRC RPS23 DGCR8 TOE1 SPC24 MAU2 VPS35 MCM3AP POLE UBA3 DPH7 SKA3 RPL10 PPP1R2 CENPO NDUFAB1 GEMIN4 DCTN6 XRCC3 TAF6 GAPDH
RIOK1 LAMTOR5 ANAPC11 AAMP ATP6V1F RERE RMP64 RPS16 MCRS1 YRDC BUB1B TSR2 CTNNBL1 TAF5 EIF2B3 SMARCD1 MRPL22 SNRNP35 TBL3 BOP1 TRRAP PELP1 LAGE3 RPL4 MRPL14
PSMG1 LCN10 WDR36 POLD2 RPAP1 NELFCD ARF4 ELP1 TIMM29 YAE1 CTPS1 MRPL2 ARF1 LAS1L TELO2 CTDP1 GTF3C3 LCN15 INTS5 LCN1 NAT10 MCM2 UTP25 AP2S1 MRPL35
CUL3 PLK4 ISCU PRUNE1 CFDP1 DDX6 SAP30BP RIF1 COPB1 ZPR1 PDCL COPS8 MED8 PSMB3 SPEN SF3A1 MRPS18C TUBD1 TEN1 TUBGCP5 ILK GTPBP10 HAUS1 RRP1 SBNO1
XRN1 TRMT5 SLBP RPL27 SARS2 HJURP NAA30 MRPL3 EIF3H YBEY FDX2 PTBP1 TIMM50 NDC1 MTHFD1 RXFP4 DND1 ASNS DSN1 TERF2 LARP1 CPSF2 PCF11 BUD23 ATP6V1D
WDR3 PDCD5 ZBTB11 RRM2 MSTO1 PAXIP1 CDK12 ALG14 NOC2L GTF2E2 PSMA1 TNPO1 DTL DLST HNRNPL TAF8 GTF2A1 PSMC4 PPA1 UQCRC1 RPS15A PCID2 EWSR1 DDX52 PRORP
SKIC8 NCBP1 AFG3L2 CMPK1 UBA2 CCNC DYNC1LI1 DNTTIP2 SMC5 HUWE1 PISD HARS2 SDAD1 SMG7 POLR1G MRPL4 RPN2 KAT2A C9orf78 MRPS23 TSEN2 SSRP1 SHLD2 USP10 UPF2
WARS2 OPA1 NAPG ZNF777 MRPL37 TPR AFG2A LSG1 THG1L VIRMA CENPT NEDD8 SERBP1 NOC3L MALSU1 RPP40 ATP6V0D1 RFC4 NCF1 TDG RANBP1 TACC3 RPP38 FDXR SMG6
HAUS6 RANBP2 TAF3 BRK1 PSMD3 SLU7 NSMCE2 PNN ATP5PB NDUFA11 ANKRD49 EIF2B2 SLC35A1 CINP DPY30 SMS YY1 BANP PRP4K ELAC2 MOB4 MRPL24 FAAP100 MIS18A NSUN4
MAK16 EIF5 CLTC CARM1 YEATS4 TTI2 COPS4 ERCC1 U2AF2 INTS3 SNRNP40 GGPS1 GTF2H3 RPL37A INTS2 NOM1 PDE12 RPL34 INTS4 MECR TBCC PSMD8 XPO5 OTUD5 NFYC
NCAPG CIT SUGT1 PPP6C PGD POFUT4 TRAPPC3 SMC1A DNAJC17 TXNL4B MRPL18 SEC16A PRELID3B NACA UBL5 YJU2 TIMM23 RNF8 ERCC6L ORC1 PDPK1 LSM5 TAF1A TRAF2 EMC7
DHX8 SUGP1 MTG1 MED17 TSLIG3B COX10 CXXC1 EIF2B4 ZBTB2 OGDH RPE ZNHIT3 POLR2B CRNKL1 MED6 CAPZB GFM1 TMEM258 DDX24 CARS2 TAF1C RPA2 CPOX HARS1 NACC2
RPIA COA6 ANAPC5 RPL13A PNO1 DNAJA3 MORN3 HNRNPH1 NDUFB4 CENPI THAP12 SNAPC2 ELOF1 BCCIP TDP2 YTHDF2 RBBP6 PDCD7 KLF16 NCKAP1 TBCD WARS1 NOP14 CUL2 UQCRH
AATF ZSWIM8 USP5 NOPCHAP1 MCPH1 EIF6 RSRC2 CENPP EIF1 NUCLEOLIN SNRPD3 DONSON SEPSECS MAP3K11 SRSF7 VPS25 COX15 SRF CPSF3 GCN1 MRPS6 LETM1 SNAPC4 PRPF40A CMTR1
TXN2 SLITRK5 CNPY2 MRPL47 TMEM151A POLR3C GSPT1 DNAJA4 H1-4 RPL7A MEX3A CHMP5 VPS72 UXT NUDT17 KANSL1 RPL13 ANAPC1 ERCC3 ITGB1 ORC2 USP39 INTS6 ARGLU1 BRIX1
UTP11 TIPRL ALG13 MZT1 PPP2CA CFAP20 TOP1 OSBP SNRNP70 EARS2 TUBGCP2 PFDN6 CSTF3 NDUFAF3 MED25 BAK1 CLIC3 PRPF31 RNASEK LTV1 NDUFS2 URM1 CBLL1 CASC3 INO80
PTK2 NDUFB8 NSL1 DIPK1B TFB1M CENPK SNF8 GEMIN2 WBP1 BRCA2 SETD2 FBXO5 EXOSC1 ERAL1 BCS1L PNKP MED20 PALB2 DEXI BRPF1 GRSF1 RNASEH1 GLTP CYC1 SRRM1
JUN FFAR1 SOD2 INTS15 SEC61B POLR2I NDUFB11 BHLHA15 UBA1 EIF2S2 COX19 DDX41 RPS3A ASH2L FANCM AQP5 NOLC1 RPL32 ABCF1 DCAF13 GPKOW SPCS2 TRAPPC8 EEFSEC ZNHIT6
STIL RHOT2 KRI1 TMED2 SGF29 UBE2C FOXM1 SETD1B RABL6 RAD51C SF3B5 SETDB1 RPL15 XPOT GNL3L ENTPD2 RBM22 COPS3 GPI NRDE2 CLASRP ISCA2 SEC13 PSMG2 PTDSS1
SF3B2 XRCC5 ESPN MRPS21 MRPL43 GPR137C GTF3C1 DPP7 VOPP1 CENPH RTTN RNF113A PA2G4 ATXN7L3 TARS1 SYT11 CALR3 ABHD17A UBR5 HCN3 TLN1 FBRS TBC1D10B CIAPIN1 DDX20
HSF1 DARS2 ZNF622 COX17 PRKRIP1 NUBP1 SCFD1 COG8 ELP2 TAF11 MRPS2 KIAA1143 RAD51B KANSL3 KPNA6 MYBBP1A SEC61A1 COX6B1 ZC3H10 SGO1 THOC5 MMGT1 CENPA ABCA2 RPS29
ANKLE2 COX14 UAP1L1 RPL19 PIH1D1 PKM DNA2 CNOT2 ZBTB17 NARS2 HIGD1B SCO2 YAP1 FAM32A FAIM2 ACAD9 EIF4B SMG1 EIF1AD ARRDC1 NDUFAF8 MBD6 PFDN1 PAIP1 REXO1
PDE4DIP EXOC3 NAA35 SPDL1 ATM EP400P1 PYROXD1 MTRF1L CFAP410 XAB2 KANSL2 PI4KB NPAT CDK2 PLA2G12A RPTOR XRCC6 PRELID1 CTU2 DDX47 CTR9 MRPL42 MRPL10 NAPA LIAS
HMGCS1 BCL2L12 PPIL2 PHC1 TAF2 MCM6 NSMCE4A NFE2 CRKL PTP4A2 WDR55 DLD MRPS18A ARF3 STT3A LARP4 RBMX ZWINT H2AZ1 XTBD1 CTU1 PFKM SINHCAF COPS2 SRCAP
CCDC86 ZC3H8 RICTOR DTYMK COQ5 ACO2 MRPL48 NXPH4 SFSWAP NCAPG2 ACTG1 TRIAP1 SNRPE RBM10 NAA15 NUMA1 MRPL54 AURKA SARDH TSLIG1 PIAS4 ATP6V0B NDUFV2 C19orf53 TIMM22
GNB1L MRPL51 TAF4 PLEKHG2 SLC25A3 RNPC3 NFATC2IP ZDHHC18 UBTF ZCCHC9 LYPLA2 NGRN C1D RBM14 SRRT WDR62 INHBE NMD3 SRPRB TEKT4 USE1 FIG4 WDR4 PCBP2 BRI3
PLS3 MED7 ATRIP DNAJC9 NPDC1 REXO2 SMC2 ZCRB1 MRPS10 PPP2R2A C19orf25 BRD8 PRCC MRPS31 ENSA EMC1 BAG6 MRPL17 PSMB6 WNK1 PKN2 ORC3 HDAC8 MINDY1 CCDC12
LPAR2 MLST8 DPH3 SEMA3G COQ4 GTF2F2 DPH1 APOF NUP54 NAA40 ARNT PPRC1 SUDS3 GALNT6 CLCC1 PI4KA GLS2 NDE1 PFDN5 UBR4 MMS19 INAFM1 MYMK GTF2H4 KNL1
PYM1 GATB MBTD1 MIB1 ALX3 MCTP1 MRPS28 UQCRB GNL2 MLF2 MRPS26 SRPRA ZFC3H1 IPO9 PIP4K2C TAF9B NOL12 RNPS1 UBE2Q1 NDUFB9 ABCC6 RBMS2 MCM3 MEAF6 IPO11
RPS27 DNMT1 SNRPF MTIF2 THOC6 TTI1 ARPC2 DHX16 SCAF1 DARS1 PFAS COL5A1 NAB2 HSP90B1 UBE2L3 EXOSC9 HMBS SART1 SP1 COX11 RANBP9 NKAPD1 SLC34A3 MTRFR GLE1
ABCB7 PGGT1B PAXBP1 HJV IQGAP3 HAGH COX20 CACNA1B MCM10 MFN2 SSR2 ACTR8 TOMM20 MRM3 NASP HTATSF1 STARD7 PGS1 PNRC2 YARS2 LIMS1 TADA2A CARD9 BORA ATN1
CHMP4B PCYT1B PPWD1 MRPS22 TXN MAPT CDC40 TEDC2 METTL17 PRPF39 CHD1 UQCRC2 PTCH1 MRPL50 CD8B CDC26 EXOSC10 TRMT10C EIF5AL1 LRRC73 SDHA DEPDC1 TIMMDC1 RNF40 ITGA10
PRLH POP1 MIS12 DDX28 CNOT1 CTNNBIP1 SCD RHEB FBXW5 HAPLN2 ISCA1 SURF6 EED COA5 WASF2 CCNB1 UQCC2 PNPLA7 ANXA9 DCAF7 PHF2 COMMD2 MARCHF9 INPP5E KRT82
UPK3BL1 ADAMTSL4-AS1 RPRD2 C8G OXCT2 DDX5 CCAR1 GFM2 FMC1-LUC7L2 PTPRF PAQR4 NRDC NFYA PAICS IGBP1 RBBP8 KIF20A AGAP2 KHDC4 CDCA3 PZP GMPS PIERCE1 TMEM210 PLEKHM1
CDK2AP1 SMARCA5 GFI1B POLR1H HMGCR MBD3 SLC39A5 LSM12 SRP68 RBM15 DDN PSTK GTPBP3 MED24 RAB1B PCM1 UTP14A PARN RADX INO80B ZMAT5 SOAT2 CLP1 MRPL55 MRPL27
ASF1B RPAP3 TMA16 ARIH1 MRGBP SPATA31J1 ACTA1 RBFA ARFRP1 UNC45A VMA22 E4F1 SPCS3 EPRS1 MRPS7 GAR1 CD69 NUDT19 TRUB2 ATP5F1C REV3L SYT15 INCENP TAF1B SDHC
HPD ATP6V1G1 DCLRE1B TOMM70 RPAP2 CALML6 GID8 LEMD2 GZMM NIT1 FCF1 KIF14 PSMD9 ITGAV NUDCD3 RMI1 TANGO6 TMEM53 ACTL6A IDH3A POT1 TAF6L MRPL46 NR2C2AP PET117
SKP1 POLA2 KIAA2013 NUDT4 AHCTF1 ZC3H18 VHL SSBP4 EIF4G1 ATF7 SYF2 MYG1 FXYD6 DAZAP1 ATP5PD DNAJB6 TRIM43 KCNC4 TTC1 LRRC23 KRTCAP2 NOTCH2NLA ARID3B RNF208 PITRM1
FBP1 CIMIP2A BORCS8 RBM8A ABHD11 SRP54 IQCH POLR3D UBQLN4 NELFE TKT DCPS TAF5L CSPG4 SLC25A26 WDR70 RWDD4 SOD1 H2BC26 XRCC2 NME6 PIM1 PPP1R1A AMIGO2 GRB2
SASS6 C1orf56 RPL41 PDZK1 DAXX AKIRIN2 FANCA EIF5A COQ6 COPZ1 BRD4 SEH1L POLR1E NDUFA2 MYO1H ZC3H3 NDUFS1 RSU1 BLM CHST8 TROAP NABP2 EPS15L1 OXLD1 IPO5
IRS2 MRPL9 AIRIM MSRB1 PAF1 ARHGEF17 BEST4 DNAJC19 CWF19L2 COMMD3 SFR1 GBF1 RBM42 VDAC2 RAD54L LMNB1 RMND1 MATK RNASEH2A P2RX2 DYNC1H1 NUBP2 U2SURP GRWD1 PHF5A
MED23 SURF2 UBAP2L GPATCH1 RHBG MAD2L1BP HCFC1R1 CAND1 HCAR1 RRP15 GTF3C4 CLK2 ADM5 DLL3 MED10 HOXC5 QRICH1 EGFL7 BABAM1 SLC32A1 CBLL2 C10orf53 DDX53 HIP1R DDX18
HEXIM1 PRRC2A HOXC10 XRCC1 ROM1 PARL ATP6AP2 CRAMP1 BRD2 KMT5A PABPC4 TBC1D30 HPN IFI30 STAT5A NPL TSLIG3C B4GALNT1 CXorf58 OR2C1 AFDN PMEL BICDL2 INTS13 SRFBP1
TCOF1 PEX39 DDX1 BUB1 SIGLEC6 GGN TTC4 EXTL1 MDN1 ATR NPY4R NDUFS5 RPUSD3 PET100 TUBA1C WDTC1 RHOG GTSE1 S100A14 VBP1 CNOT4 INTS1 ZWILCH RC3H1 PABPC1
LAMTOR4 WASHC2A TOR1AIP1 ZNF276 NDUFA6 OTUD4 PSMG4 MON1A TRIM64B KCNJ9 HS6ST1 MAD2L1 DNTTIP1 MRPL49 STAC3 RAB13 HSP90AB1 ARHGEF25 KIF22 BRF2 FLYWCH1 PPIH TNS2 IMPDH2 CCDC47
RFWD3 BARD1 RNASEH2C SCYL1 COA3 RTF2 MCM7 RHOQ USP34 DPH2 VPS13D TEAD1 TUBB4B FURIN MAN1B1 PIK3C3 PIP5K1A PRR12 ADAT2 RPS4X OLFML3 ATP6V1C1 CELA1 AMHR2 A2M
GIPC3 INTS10 C10orf71 OS9 PRMT8 EXD3 IL12RB1 RPL5 NECTIN4 DPF2 TMEM242 SCNM1 NUP42 SHOC2 RNF31 MEMO1 TRNAU1AP NDUFB2 KIF5A TMEM167A RBM48 RXRA PHF12 MRPS15 AGT
PRR25 DIABLO NDUFC1 KBTBD2 DNAJB1 PPIE ELN RBM19 TOR3A COXFA4L2 MED21 AQP10 PARP1 TMEM259 RAMAC NDUFAF1 ENTR1 GOSR2 HIGD2A SSR3 DIMT1 DMAC2 ATP5MK NEK1 DCTN1
MED27 KCNK16 RPS27A BMS1 FAM220A GINS1 RPS21 MAGOH HNRNPA0 FANCF PAQR6 ARX G6PD SRSF2 MVD TIPIN SPRTN RPRD1A STIP1 FAM149B1 DMAC1 CHMP2A IKZF2 MED16 RBMX2
PIGM SHMT2 CCDC88B ANKRD17 CACNB3 NCLN TAMALIN COL1A1 PRKCSH DNAJC22 STT3B GON4L RARS1 DHFR SAMD4B ECT2 RAPGEF3 FOXK2 MRPL36 PRSS27 TOR4A TRMT1 RAB11FIP3 PLEKHD1 RTF1
CHMP1A RTN4IP1 TPSG1 CORO1C CAPN1 SSNA1 CWC25 TSEN15 RSPH6A CAMSAP3 PRKAG1 MZT2B YWHAE OBP2A LIMA1 LSM4 CENPX TAMM41 USP7 DNASE2 POLQ NOTUM RPL39 DPPA3 MIOS
NACC1 PAXX TSACC RNF4 GATC KIF2C BTF3 KXD1 RHOF AC007431.1 HDAC7 RNF20 ARHGAP42 FIP1L1 TNFRSF12A PERM1 NFE2L3 BAZ1B SLC50A1 SELENBP1 ACVRL1 POMT1 GABPA PPP1R35 CSNK1G2
NSMF GLI1 RPL9 PDCL3 POLA1 KDELR1 IMMT NFKBIE OTP BCAS2 ELMO2 ZNF101 OR8S1 LLPH ACVR1B ANTXRL APOC1 CHMP7
